EZH1
Homo sapiens, Harmonizome dataset LINCS L1000 CMAP CRISPR Knockout Consensus Signatures

enhancer of zeste 1 polycomb repressive complex 2 subunit. EZH1 is a component of a noncanonical Polycomb repressive complex-2 (PRC2) that mediates methylation of histone H3 (see MIM 602812) lys27 (H3K27) and functions in the maintenance of embryonic stem cell pluripotency and plasticity (Shen et al., 2008 [PubMed 19026780]).[supplied by OMIM, Mar 2009] (NCBI Entrez Gene Database, 2145)

Link: https://ncbi.nlm.nih.gov/gene/2145
Set type: gene perturbation
Association: gene-gene associations by differential expression of gene A following perturbation of gene B
Measurement: gene expression by L1000 assay

Increased expression (249):
GPNMB, S100A9, S100A8, MAGEA3, KRT7, FXYD3, CYP1B1, MFAP5, CSTA, SEMA3C, SIRPA, ADO, KRT19, INHBA, CEACAM6, TACSTD2, SPOCK1, GPRC5A, ASPN, THBS2, TGFA, AKAP9, ABCC5, SGK1, TSPAN1,
CRISP3, SPINT1, BLNK, SLC31A2, AMIGO2, PPP1R3C, GRB7, VCAN, FEZ1, TUFT1, GADD45A, SLC38A1, S100A12, IL1RN, LAMC2, HTRA1, PLXNB2, CDKN1A, IPO13, XIC, CHST15, CAPN1, DIPK1A, GSDME, HSPA6,
NCF2, ANXA4, ABCC1, PRSS8, HOMER3, KIAA0930, CD9, ADAM9, S100P, CXCL12, MUC5B, TPD52, PERP, EREG, CTSD, NT5E, KRT14, KLHL24, TPD52L1, CLEC3B, PLEKHM1, THBS1, G0S2, CA2, GALNT3,
ZNF91, EPCAM, TIMM22, COL10A1, MAFB, ADIRF, DEPTOR, SPINT2, HSPH1, STK39, HMOX1, COG7, KCNS3, MICAL2, PLAU, FTH1, PLXNA1, BIK, ARNT2, MYBL1, SOD2, GREM1, ARPP19, FIS1, VEGFC,
DSP, TRIM29, UPK1B, SQOR, GABRP, PLBD1, TPD52L2, MUC1, CYP27B1, VAV3, CAMP, JAG1, CLDN7, CTNND1, MFAP3L, ZDHHC7, PLA2G4A, GCNT3, GATA3, RRS1, SERPINA1, LAMB3, TCN1, ADRB2, CUX1,
PPL, PSCA, GLS, FCN1, CDK14, PDE4DIP, BICC1, RIPK4, PABPC4, DSE, DEFA4, CCN5, RHOD, ZCCHC14, ALCAM, GOLGA8A, PTK2B, FPR1, ASAP2, CTBP2, TFF1, C5AR1, ZNF365, FUCA1, RRAGD,
BTF3P11, NXN, SDC4, ZNF217, CPSF4, CXCL8, DCN, HECA, LTF, RNPS1, PIK3CA, ATP6V0D1, CMAHP, PFKM, DGKA, CYBB, PSAP, CXCL1, EXT1, KRT18, RAB11FIP1, LITAF, CLDN10, ACAN, SLC19A2,
SRCAP, IRF6, PIEZO1, EHHADH, SLC2A10, RAI14, EIF5A, LYN, H1-2, PPFIBP2, FXR1, ZNF395, YBX3, ELANE, PSME4, ELF5, DRAM1, SIGLEC15, SDC1, CARMIL1, SCPEP1, KRT17, MSMB, PTGER4, FADS3,
H2BC5, DPYSL2, NUPR1, HSPA1A, RFC5, F5, CDH16, LCN2, ATP13A3, TNIP1, MMP9, C14orf132, SH3BP4, SMAD7, DMXL2, CIAO3, GABARAPL1, EPS8L2, SGCE, PPIF, FOXG1, WTAP, UAP1, PLCB1, NLRP2,
WWC1, CCR2, NUAK1, SUGCT, MAGEA12, TRIP6, PENK, ZBED2, DST, RAP1GAP2, CD44, STK26, CEBPD, PDE4A, CLMN, PALM, NIBAN1, ELF3, CAST, SERPINB2, FXYD2, MCOLN1, MUC5AC, MN1

Decreased expression (250):
TUBB6, SSBP2, ITM2A, NEFH, MATN2, OLFM1, PCSK1, MRPS16, PTGDS, RPS4Y1, FOXF1, KRT1, REEP1, SNAP25, CDKN2C, FCGBP, A2M, HOPX, NES, MEN1, ARID4A, MSX1, CD99, HSDL2, EIF1AY,
ADGRG2, BST2, NELL2, CXADR, RHOBTB3, CFI, GMFG, LORICRIN, CXCL14, PLP1, TIMP4, NRIP3, IFI44L, BMP4, LAMA4, IMPA2, STMN2, ABCG2, COL1A2, FABP5, CLEC2B, SMARCA1, MPPED2, PSMD10, KRT10,
KDM5D, NSG1, OAS1, TGFBR2, GAL, SPRY1, MOCS2, ARHGDIB, EDNRB, DSG1, CEBPA, GPM6B, NDUFB6, NPTX2, PFKL, S100B, KIF14, COL3A1, ACSL5, SORD, MAP2K6, SLC47A1, GABRE, TAF9B, IGF1,
CDKN3, C7, ID4, WDR7, TUBB2B, ATP1A2, DMAC2L, IFI44, WWTR1, SCD5, MGP, VWA1, FABP7, NEFM, KRT2, PDGFD, MGST2, BEX1, TYRP1, HOXA5, SERPINB9, DLK1, NR2F1, IL13RA2, PDLIM3,
CLCA1, SPRY4, PTCH1, HLA-DPA1, NID1, SPARCL1, BCHE, DSC1, PLA2G2A, PPA2, DIRAS3, PDE4D, POLE2, NMU, HPF1, LMO3, RGS5, GATM, GRIA2, DIO2, SUMO3, PTTG1, FOCAD, LSM5, DHRS11,
CAVIN2, ATP5PD, RHOA, SCGB1D2, GGH, PCP4, COL18A1, ZC3HAV1, IFIT1, RAPSN, SLC17A6, SERPINB4, BTG3, APOC2, GBP1, CH25H, AKAP7, LAMP5, KIF20A, NR4A2, DHFR, LGALS3BP, TSPAN6, EPHB2, F2R,
DDX11, VWF, SPINK2, CALCB, SAMSN1, GSTT1, SPINK5, GYG2, PRDX2, CTNNA2, PECR, PCYOX1, ZSCAN31, TMEM126B, SUB1, MAOB, NECTIN3, AKR1B10, PCCB, IFITM1, SKIC8, GAP43, DCHS1, RBBP4, TMEM38B,
HAL, POP5, ASF1A, CLU, RPA3, SRSF1, LMO2, ANP32E, NTS, RDH11, NUDT6, SPON1, FCMR, CPA3, PRPH, SSR1, LAPTM5, ANOS1, HSD11B1, SRP72, ACOX2, MAP7, ASPM, PMP2, TRAF1,
SLC26A2, NXT2, FSTL1, RASL12, TENT5A, ECI2, SRGN, ARHGEF3, PCK1, PDZK1, EPB41L3, SLC4A4, APOC1, CD93, CHI3L2, MAP1B, RELN, PON3, NUP85, TTC28, PITX1, ACTB, MRPL39, EPAS1, NQO2,
LMAN1, CARTPT, OPHN1, HSPB8, ATP8A1, KANK2, SERPINE2, ABHD6, TCTA, THYN1, MARCKSL1, LAGE3, TRIM9, AGT, ERG, LGALS8, COX7B, KCND3, EXOC5, IER2, CD2, MED21, HPGD, GEMIN2, FGFR1
